Silenced gene: SFPQ
Species: Homo sapiens
Database: CM4AI KOLF21J CRISPRi Gene Perturbation Atlas, Harmonizome

Up-regulated genes (257):
AADACL3, ABCC11, ACER1, ADAM29, ADAMTS9, ADAT3, ADGB, ADH1A, ADH5, AGR3, ALX4, ANXA10, APOB, APOL1, ASPG, ATG9B, B3GNT8, BLNK, BMP5, BMP8B, C10orf53, C11orf91, C11orf96, C1orf87, CABLES1,
CABP1, CACNA2D4, CALHM2, CALHM3, CALR3, CARMIL3, CATSPERH, CATSPERT, CCDC195, CCDC198, CD200R1, CD28, CD300A, CD37, CD48, CDCP2, CELF3, CES4A, CFAP141, CFAP99, CH25H, CHRM1, CHRNA6, CIMIP7, CISH,
CITED1, CNGB1, CPLX1, CPLX4, CSF1R, CSTA, CTRB1, CXorf65, DCAF12L2, DEPP1, DHRS9, DIRAS2, DLL4, DMRT1, DNAAF19, DNASE2B, DRC1, DRD2, DRGX, DUSP8, EBF4, EBI3, ECM1, EFCAB3, EIF2S3,
EIF3CL, ELOVL3, ENKUR, ERFL, F5, FAHD2B, FBXO45, FOLR3, FTCD, GABRG2, GAL3ST2, GATA4, GBA3, GJC2, GJE1, GPER1, GPX4, GRM6, GSTT4, H2AC1, H2BW2, HCK, HMGB4, HORMAD1, HRH4,
IFIT2, ISM2, IZUMO1, KCNC2, KCNG2, KCNV1, KIAA2012, KISS1R, LGALS7B, LHX2, LMOD3, LMX1B, LOC107986837, LOC112694756, LPA, LRRC70, LRRC71, LRRC73, LYST, MAB21L1, MAJIN, MEP1B, MPL, MPPED1, MS4A6E,
MYBPHL, MYEOV, MYO1G, NAT2, NCR1, NDST4, NHEJ1, NHLH1, NMRAL1, NMUR2, NOL10, NOTCH4, NPIPB9, NR1I3, NR2F2, NYAP2, ODAD1, OR11H4, OR2A1, OR56A1, OR5V1, OSBPL6, OVOL3, OXT, P2RX5,
PABPC4, PAGE4, PALM3, PAN3, PARP10, PARP3, PAX5, PCDHGA7, PCDHGB5, PCSK5, PCYOX1L, PDCD1LG2, PDF, PEAK3, PELO, PLA1A, PLA2G5, PLCZ1, PLIN2, PNMA5, POU2AF1, PPID, PPM1M, PPP2R5C, PRSS36,
PSMB11, PTAFR, PTBP1, PTER, PTTG2, RAB37, RASA4B, RD3, RGS8, RNASEL, RP1L1, RSPO3, SCN7A, SCRG1, SCRN1, SDR16C5, SEC23A, SEH1L, SFRP4, SH3BP5L, SHISAL2B, SHLD3, SIRPB1, SLC16A11, SLC22A6,
SLC23A3, SLC28A2, SLC39A12, SLC6A2, SLC7A9, SLCO2B1, SLFN12L, SLITRK3, SMIM45, SNRNP70, SOX1, SP100, SPAG6, SPATA16, SPDYC, SPMAP1, SPMIP10, SPRR2F, ST13, SYCP3, TAFA5, TAS2R30, TBC1D28, TBXA2R, TCAF2,
TEKT2, TERB1, THTPA, TLR3, TMC7, TMEM121, TMEM132E, TMEM171, TMEM273, TMIGD2, TNFSF13, TNNI1, TRIM15, TRIM55, TRIM60, TRIM77, TRIML1, UBA7, UBALD1, UBE2U, UFSP1, ULBP3, UPK3B, UTS2R, VEGFB,
WASL, WDR93, WDR97, WFDC1, ZBTB38, ZNF655, ZNF750
